Gene set: CPC006 NCIH596 6H-BRD-K94325918-10.0
Species: Homo sapiens
Database: Enrichr library LINCS L1000 Chem Pert
Set type: genes differentially expressed after treatment with a drug or compound
Resource: https://clue.io/

Up-regulated or higher (68):
- CCNF (cyclin F)
- SSBP2 (single stranded DNA binding protein 2)
- EIF4B (eukaryotic translation initiation factor 4B)
- RBFOX1 (RNA binding fox-1 homolog 1)
- ATP2B2 (ATPase plasma membrane Ca2+ transporting 2)
- PLP1 (proteolipid protein 1)
- DNASE2 (deoxyribonuclease 2, lysosomal)
- DERA (deoxyribose-phosphate aldolase)
- SNX3 (sorting nexin 3)
- YJU2 (YJU2 splicing factor homolog)
- DNTTIP2 (deoxynucleotidyltransferase terminal interacting protein 2)
- GOLPH3L (golgi phosphoprotein 3 like)
- SLC30A10 (solute carrier family 30 member 10)
- UTP25 (UTP25 small subunit processome component)
- FPR3 (formyl peptide receptor 3)
- ABCG1 (ATP binding cassette subfamily G member 1)
- PLS3 (plastin 3)
- C5 (complement C5)
- BAHD1 (bromo adjacent homology domain containing 1)
- PLOD2 (procollagen-lysine,2-oxoglutarate 5-dioxygenase 2)
- PLEKHM1 (pleckstrin homology and RUN domain containing M1)
- HEBP1 (heme binding protein 1)
- GOLGB1 (golgin B1)
- CRLF2 (cytokine receptor like factor 2)
- HLTF (helicase like transcription factor)
- IDE (insulin degrading enzyme)
- SLC38A6 (solute carrier family 38 member 6)
- DPYD (dihydropyrimidine dehydrogenase)
- GPC1 (glypican 1)
- ZNF821 (zinc finger protein 821)
- SQOR (sulfide quinone oxidoreductase)
- PAIP1 (poly(A) binding protein interacting protein 1)
- GPATCH8 (G-patch domain containing 8)
- ATF7IP (activating transcription factor 7 interacting protein)
- SLC29A1 (solute carrier family 29 member 1 (Augustine blood group))
- CBL (Cbl proto-oncogene)
- HLF (HLF transcription factor, PAR bZIP family member)
- CTRL (chymotrypsin like)
- DYNLT1 (dynein light chain Tctex-type 1)
- ADGRB1 (adhesion G protein-coupled receptor B1)
- GNG13 (G protein subunit gamma 13)
- CROCC (ciliary rootlet coiled-coil, rootletin)
- RRN3 (RNA polymerase I transcription factor RRN3)
- LINC00472 (long independently transcribed non-coding RNA 472)
- CTBP2 (C-terminal binding protein 2)
- SZRD1 (SUZ RNA binding domain containing 1)
- ARHGAP15 (Rho GTPase activating protein 15)
- MYDGF (myeloid derived growth factor)
- GRWD1 (glutamate rich WD repeat containing 1)
- EDNRB (endothelin receptor type B)
- STX1A (syntaxin 1A)
- BCAN (brevican)
- ZNF91 (zinc finger protein 91)
- DEPDC1 (DEP domain containing 1)
- BMP7 (bone morphogenetic protein 7)
- BMP2K (BMP2 inducible kinase)
- DPY19L2P2 (DPY19L2 pseudogene 2)
- DNAAF2 (dynein axonemal assembly factor 2)
- H4C4 (H4 clustered histone 4)
- TMEM109 (transmembrane protein 109)
- RNF34 (ring finger protein 34)
- CUL4B (cullin 4B)
- AQP8 (aquaporin 8)
- BEND5 (BEN domain containing 5)
- EPS8L2 (EPS8 signaling adaptor L2)
- CDV3 (CDV3 homolog)
- AAK1 (AP2 associated kinase 1)
- ITCH (itchy E3 ubiquitin protein ligase)

Down-regulated or lower (113):
ABCE1, ADCK2, ADGRE5, ALDH3A2, ALOX5AP, AMACR, APMAP, APOOL, ASF1B, ATP2A3, ATP2B1, BIRC5, BMP15, BRD3OS, BTD, CALHM2, CALY, CAPN10, CAPRIN1, CASKIN2, CCL18, CCR1, CD4, CD81, CDC14B,
CDH2, CILP, CMAS, CNOT6, COPS7B, COPS8, CRIPT, CTNNAL1, CTSE, CTTN, DCAF15, DDAH1, DDX19A, DEFB1, DLEC1, DNAH9, DNAJC9, DSN1, EAF2, EBLN2, EDNRA, ENDOU, ENPP1, EPS8, ERLIN1,
FAM149B1, FAM234B, FBLN2, HLA-DRA, HNRNPR, HTR3A, HTR5A, HUNK, HUS1, IFNGR1, IGFBP1, IGHM, IL16, INF2, ITGB3, ITGB5, ITGB6, KAZN, KLHL22, KLHL26, KRIT1, KRT31, LSM14A, MAGI1, MARS1,
MLEC, MLLT11, NCAPD2, NPBWR2, NPEPL1, NR2F6, NR3C1, OPRPN, OR10J1, PIGF, PMP22, PMPCA, PNLIPRP2, POU4F2, PRAMEF11, PRDM10, PRDM16, PROM1, PSD4, RARB, REEP4, RETREG2, RPA1, RREB1, RTN3,
ST3GAL6, SYNRG, TBC1D1, TG, TJP1, TM4SF1, TMEM156, TMEM230, UBR7, USP22, VCL, XK, ZNF669
